# BRD-K75679095

Organism: Homo sapiens
Source: Harmonizome dataset LINCS L1000 CMAP Chemical Perturbation Consensus Signatures
Set type: small molecule perturbation
Association: gene-small molecule associations by differential expression of gene following small molecule perturbation
Measurement: gene expression by L1000 assay

Increased expression (213):
TIMP1, CFI, MAP4K1, IL37, TNFRSF10B, LIMS3, IGF1, PROS1, MMP10, RNF39, OSR2, ARHGEF5, NNMT, OSMR, HYAL1, C1R, TYMS, TMEM176B, LACTB2, MMP26, CXCL14, CFH, SVEP1, OBP2A, UTP11,
MYDGF, ABCA12, ANXA9, SP2, SERPINA5, TMEM176A, MATN1, PIK3C2B, CCL21, ZNF264, HFE, MEOX1, TMUB2, LAMA2, MRPS15, SPON2, CD19, RELB, ZMAT3, PTHLH, CCL19, CBR3, GRM4, CAPZA1, KCNK15,
RARRES2, KPLCE, RPS27L, SHMT1, CCL2, ROBO1, CLDN3, GSTT1, RBBP8, CFB, GLYAT, OGDHL, SEMA3A, HTR3A, TFPI, EMX2, ADAMTS9, PANX1, DSTYK, HAPLN2, IL1R1, POLR1B, MMP7, GPR153, ZNF721,
FBLN5, ADGRG2, EGFR, CST6, TIMM17A, F2RL2, SEMA3B, NPPC, BAG1, PTPN2, MTFR1, ESR1, DYNLT3, TRIM38, FMO1, ABCB4, POM121L2, CHRNA9, TREX2, CLEC2B, NAP1L1, NRIP2, GAS7, DDB2, TRIM22,
PMCH, EBI3, TSHZ2, MAPK13, WBP4, DSC1, GSS, VEGFD, PTPN6, PLA1A, ZNF701, RASSF9, FBLN2, DCHS1, PDE1A, ACSM1, GPR137B, CCDC102B, SNAI2, HTR1B, LPGAT1, TWSG1, ZNF611, ACVR1, DAPP1,
SNCG, HNF1B, ERAP2, PHLDA3, KANK3, ERBB3, P2RY6, LCE2B, MCTP2, ANXA13, ALDH1A3, IP6K2, PCOLCE, DYNC1LI1, MAF, SPDEF, MOB3B, F10, TASOR, SLCO3A1, SOD3, LANCL1, ITGA4, TEAD3, RNF125,
EPS8, TMT1A, RBPMS, TRAF1, HTR2B, TRPC6, ABCA8, MOXD1, CD226, EMID1, SLC6A20, TWIST1, PODNL1, CXCL13, PPP2R3A, ABL2, CPQ, TFAP2C, GPR171, AMOTL2, HOXB7, ZNF652, CGA, HOXA5, ANKRD40,
SEMA4D, FBXW12, ETNK2, RCBTB1, TNFSF10, CPSF6, SP140, TEC, COL15A1, C22orf31, ACKR1, SCN10A, C6, ASPA, NR2C1, DNASE1L2, TCTN1, GPR87, ITGB8, CTSF, LRP4, NT5M, CYP2U1, HAUS2, DHX8,
FUZ, DUSP14, PLLP, MFAP4, PTPRU, CXCR4, SERINC3, IFT54, PDZK1, BPIFA1, ROR2, LSM5, ASCC3

Decreased expression (202):
KIF5C, KDM5B, PDS5B, DPY19L2P2, TREM1, FUT9, ZNF692, KIAA0586, ACTR3B, MPO, BCL11A, MIR600HG, GGA1, KLHL23, TSPOAP1, ZNF85, ZER1, SCAPER, EIPR1, MGAM, SLC7A5, HIC2, INTS3, MPP1, HSP90AA1,
CD177, PPP4R3B, CLIC3, LSM14B, SPINT2, ASMT, PRTN3, RASGRP2, RRP12, EHD1, SCMH1, ARHGEF18, ABAT, PADI4, HES1, ARHGEF9, HAUS6, FIG4, DCAF17, BSPRY, ATAT1, ADAM22, EPM2A, SLC4A4, ZNF107,
PFKFB2, ADCY2, DGKI, SIPA1L3, ZNF117, TSPYL5, KCNN2, PIEZO1, MIR9-1HG, INPP5A, MORF4L2, MACIR, ACTN1, CAPN1, THADA, ZNF529, SLC15A2, QTRT1, DLG4, C2CD2L, ZNF177, ABCC10, CIB1, JOSD1, PLA2G5,
ZNF253, DGKB, ZNF93, ZNF208, RPL23AP7, PKD1, IGLL1, OGFOD2, SIDT1, GABRB1, EPS15L1, PPP6R3, NCAN, DCX, SLC20A2, ARMCX4, SCAI, HIRA, DNASE2B, WWOX, FZD5, ZNF331, PFKP, POLE, HMGN1,
TTLL12, WASF1, ADGRB3, NR3C2, AP3S2, LRRC14, AZU1, HPCAL1, PAX9, PRDM2, ZCCHC2, GNG4, ADGRA3, SLITRK2, PITX1, PDXDC1, NMB, OPRK1, APC, CAPG, FAM184A, PHKB, RNASE2, EGFL7, RND2,
KCNJ4, TRIM24, SLC29A1, RFPL3, KCNQ1, MCM3AP-AS1, RBM47, MCM10, CNGA3, ZNF556, ARHGEF10L, VIL1, MBTPS1, GFPT1, OXSR1, DPF3, ATF7IP2, SELENOW, ESRRG, ZNF276, ZNF493, POLR2F, SCAMP5, ESM1, GDI2,
PTGES3, ATP11B, CA4, SNHG14, ZFX, POFUT2, HPCAL4, KCTD5, BID, ZNF43, ZNF257, SLCO1C1, DNTT, MYO5C, EDDM3A, HTN3, GPR85, SLC30A4, MTARC1, IREB2, CASD1, S100A7, LLGL2, GGA2, KDELR3,
BCL11B, CFL1, ARCN1, EIF4EBP1, PCNX4, TOP3B, ZNF202, GRIA2, RPA4, DGS2, TDRD1, HIF3A, AHSA1, MBNL3, RFPL1S, NINL, RNF121, COL11A1, KLF2, DLEU1, ACOX3, IDH1, TMEM38B, LINC01963, SLC22A4,
PHF21A, TAGLN
